Set: Genes Down-Regulated In Human Microglia During Aging PMID28671693
Species: Homo sapiens
Database: Enrichr library HDSigDB Human 2021
Study: PMID:28671693
Set type: gene signatures collected for Huntington's disease research
Resource: https://www.hdinhd.org/

Genes (330):
AARS1, ABR, ACIN1, ACP2, ACSL6, ADAM17, ADAM23, ADAMTS4, ADGRE2, ADGRE5, AFAP1, AGMAT, ALAS1, ALDH16A1, ALPK3, APBA2, APBB1IP, APOC2, APP, ARAF, ARAP3, ARHGEF17, ARID3A, ARL6IP5, ARPC1A,
ARPC1B, ASS1, ATF7IP2, ATG4B, ATP2B2, BCAS1, BRINP2, BROX, C2, CACNA1D, CACNB2, CACNB4, CACNG4, CAMK1, CAMSAP1, CAMTA2, CAP1, CBFB, CCAR2, CCDC182, CCDC89, CCM2L, CCT3, CCT5, CD180,
CD53, CDH12, CDH19, CECR2, CFB, CFD, CHL1, CHST1, CHTF8, CIMIP2B, CKB, CLIP2, CMYA5, CNKSR3, CNN3, CNPY3, CNPY4, CNTNAP4, COLGALT1, CORO1A, COTL1, CPLX2, CRACD, CRACDL, CROCC,
CSK, CTLA4, CTNNA2, CYP4F11, CYP4F12, CYP4F2, CYTH3, DENND4B, DERPC, DHCR24, DHRS9, DLC1, DLG4, DNALI1, DOT1L, DPP9, DPYS, DSCAM, E2F4, E2F6, EDC4, EFEMP2, EIF5A2, EMILIN1, EPB41,
ERICH5, ETS1, EVL, FAM13C, FAM174C, FAM81A, FAT3, FBXO17, FGF1, FGL1, FIGN, FSTL5, FTCD, FTL, FUT1, GAK, GAREM2, GDI1, GET3, GFPT2, GLO1, GLYR1, GNAO1, GNAS, GNB4,
GPCPD1, GPN3, GPR137B, GPR17, GPSM1, GTF2I, H1-1, HBA1, HBA2, HDAC5, HECW1, HGS, HSPA4, HSPB8, HTRA1, IFNGR1, IGF2BP3, IKZF3, IL18BP, IL6R, ILDR2, INPPL1, IPCEF1, IRF9, IST1,
ITGAL, JAKMIP2, JPH3, KALRN, KANK2, KCNA2, KCNB1, KHSRP, KIAA1549L, KIF5A, KIF5C, KLHL33, KLRD1, LAPTM4B, LASP1, LAT2, LIPA, LIX1, LONRF2, LPAR1, LPAR5, LPIN2, LRIG1, LRRC7, LY6K,
MADD, MAP1A, MAP2, MAST3, MCF2L, ME2, MEA1, MED12L, MEF2C, MEIKIN, MEIS1, MEX3A, MFSD6, MIGA2, MILR1, MLC1, MLIP, MOBP, MORN1, MOV10L1, MRC2, MSLN, MST1R, MTCL3, NAA20,
NACC1, NAP1L1, NCKAP1, NEFH, NEFL, NEGR1, NFAM1, NRXN1, NTRK2, OLFM1, OLFML3, ORMDL3, P2RY12, PAK3, PAQR5, PARP1, PARP16, PDLIM7, PDPN, PDZD4, PDZRN4, PEX6, PFN1, PGAM2, PHGDH,
PI4KB, PIH1D1, PINLYP, PKN1, PLEK, PLP1, PLPP1, PLPP7, PLPPR4, PLSCR4, PLVAP, PNPO, POPDC1, PPARG, PPP1CA, PPP2R2B, PPP2R2C, PRICKLE2, PRLHR, PRPH2, PRRG4, PRRT3, PSAT1, PSD3, PSMD8,
PTBP1, PTPRD, QRFP, RASAL2, RASAL3, RASGEF1C, RASSF10, RBM10, RBM19, RCN3, RGS10, RGS7BP, RHOBTB2, RHOXF1, RILPL1, RIMS1, RIMS2, RNPEP, ROBO2, RPH3A, RTTN, SAMSN1, SCG3, SELENBP1, SELENOW,
SEMA3C, SEMA7A, SEPTIN4, SERPINF1, SH3GL2, SHANK3, SHMT2, SIRT2, SIRT7, SLC12A4, SLC15A4, SLC16A8, SLC1A2, SLC4A1, SNTG1, SNX3, SPTB, SRRT, STAG3, STEAP1, STEAP1B, STXBP2, TADA3, TAF6, TANC1,
TARS1, TBK1, TCIM, TELO2, TEX30, TFPI, TLN1, TLN2, TLNRD1, TMC7, TMEM132B, TMEM200C, TRAPPC14, TREML4, TRIM58, TRPM4, TSR2, TYK2, U2AF2, UPF1, UTP6, VASP, VDAC1, VSTM2A, ZBTB8B,
ZCCHC2, ZNF385B, ZNF454, ZNF536, ZSWIM8
